INHBE
Homo sapiens, Harmonizome dataset LINCS L1000 CMAP CRISPR Knockout Consensus Signatures

inhibin, beta E. INHBE is a member of the activin beta family (see INHBA; MIM 147290) that plays a role in pancreatic exocrine cell growth and proliferation (Hashimoto et al., 2006 [PubMed 16426570]).[supplied by OMIM, May 2008] (NCBI Entrez Gene Database, 83729)

Link: https://ncbi.nlm.nih.gov/gene/83729
Set type: gene perturbation
Association: gene-gene associations by differential expression of gene A following perturbation of gene B
Measurement: gene expression by L1000 assay

Increased expression (250):
NFATC3, DNAJA3, MAP7, TFF3, EEF1A2, FABP4, PRDX2, RHOBTB3, GUSBP3, AGTR1, PCSK1, SLC39A6, HOXC6, TIMP3, NTRK2, HPGD, PTPRN2, AKR7A2, RET, COL3A1, SLC26A2, CXCL12, CST3, INSIG1, SLC27A2,
ENPP2, PTCH1, NFASC, CEACAM5, SRC, FGFR1, TWIST1, CDC25B, RUFY3, CHGB, AURKB, LCP1, CPB1, ASCL1, HSD17B2, ATP8B1, UGT2B15, PRR11, CGA, TLE4, CPE, DLK1, TSPAN13, MARCKS, WDR7,
PDGFRA, LGR4, ZNF652, NPIPB3, H1-0, HS3ST1, HELLS, RASA4, PSMC3, SRSF1, PDIA3, EML4, AGR2, GZMB, TMEM204, LEPR, MAT2A, ZNF160, TXLNA, PCYOX1, ID1, CPS1, PXMP2, OLFM1, ID2,
NLGN4X, CACNA2D2, PAFAH1B1, INSM1, CD164, AKR7A3, GSTA4, FZD10, TFF1, BEX1, ADRA2A, COLEC12, ITPR3, KIF1B, PRKDC, FBN1, PCK1, SERPINB5, SLC4A4, SCD, PRPF8, ELAPOR1, SLC35E2B, HNRNPA3, ZNF721,
ACTB, TNNI2, HDAC1, PLXNA2, ENPP1, TGFBR3, ICMT, ANKS1B, ADH1B, LYZ, PMP22, BEX3, CDH11, CALML5, FBLN5, WNT5A, GTF2H3, IMPA2, CDC20, EPHX2, ADGRG6, SEMA6A, LIG1, PURA, UGT2B17,
NUCKS1, KRT20, MLEC, LUC7L3, TMEM14A, GCG, UNC13B, HEPH, GRIA2, TSC2, KIF20A, OXA1L, GSTT1, MAGT1, TNKS, ZNF611, LARS1, TIA1, HNRNPA0, PIGN, SUCLG2, RBBP7, LOC730101, IL20RA, NHERF1,
RAD23B, SPINK1, ABCD3, EPB41L3, ARHGEF40, NELL1, ERAP2, DMD, CIT, NSF, GSTA1, CALD1, ZNF264, CDKN2C, DENND1B, ABHD2, ECI2, SREBF1, SFRP1, ASF1B, OAZ1, PGM1, HDAC6, PLCB4, ETV1,
ETFB, NAE1, ATP10B, TMSB15A, PTPN13, ESYT1, CSE1L, RBBP4, ADCY3, PRKACB, SLC6A8, GPR171, LONP2, RPL10, MSX1, SPP1, AQP1, ZNF207, PBK, CD40, PHLDA1, QKI, MEN1, PON3, RPS6KA1,
GPC3, SUZ12, MANF, FBXW12, TXNIP, CDC42, BTBD3, CALCA, DEK, PLCXD1, FOXM1, SNRNP200, LEF1, DNAJC12, BIRC5, IL17RB, GCH1, SYNE2, SLC37A4, CARTPT, MYH2, PYCR1, TIMELESS, FASN, SRP9,
ANKRD10, PAFAH1B3, ATP1A1, KLHL27, TTN, GTSE1, HAUS2, OIP5, RAD21, ESRP1, TOX3, FUBP1, CCNA2, RRM1, LRRC31, PSMD11, LMNB1, PBX1, PUM2, DCN, STMN2, LMAN1, RCN2, L1CAM, NUP98

Decreased expression (249):
LCN2, GPRC5A, TACSTD2, S100A8, LTF, S100A9, KRT7, CXCL8, PLK2, RRAGD, GADD45A, RND3, PLBD1, ALOX5, DEFB1, GPNMB, UCP2, GNAS, SLPI, MMP7, PLAAT4, CCL20, NPC2, LAMC2, CFB,
KYNU, TFPI2, PLAAT3, SCPEP1, TGM2, H2BC5, KCNJ16, ATP6V1D, LY86, UCHL1, ASS1, ANXA1, CYP1B1, SLC5A6, YBX3, CDKN1A, INHBA, CHMP4A, TGFA, CDH6, TRIP6, HTRA1, CES1, G0S2, ANXA3,
ANXA4, TGFB3, SMURF2, MX1, PIEZO1, IGLL1, CXCL1, LGALS3, GEM, VTCN1, RELB, PAK1, SPOCK1, IGFBP5, CNN1, CSTA, ATF3, GSDME, CYP4B1, STC1, CD74, SAT1, WFDC2, YPEL5, RBM47,
CAPG, ALDH3B1, HSPA1A, SERPINB8, BIK, H2AC6, TPSAB1, HSPH1, PRPF4, VSNL1, INAVA, BAMBI, SERPINB2, RAB11FIP2, GSTP1, LIPG, LAT2, KLHL24, TNFAIP3, CXADR, OLFM4, CHST15, CD9, KRT15, PCOLCE2,
KRT6A, ALDH2, STEAP1, REG1A, IFI30, PTK2B, ACOT9, EMP3, ST6GAL1, MAL, ZBED2, GDF15, KRT19, CD38, HACD1, ICAM2, CTSD, MYO5A, GPX3, PCP4, HDAC9, DEPTOR, MT1X, POU2AF1, S100A12,
PITX3, CSRP2, DES, IPO13, BAG2, NEU1, ITGAM, CSRP1, H2BC12, MET, GCLC, ARHGDIB, CRISPLD2, WWC1, C3, IER5, DIPK1A, STK38L, SMAD7, KCNMB1, CD37, HCRT, PERP, INPP4B, OAT,
EGR1, EYA2, IFI6, RGS10, PROM1, UBE2L6, DNAJC2, TSPO, ZMAT3, PRSS23, LTBP2, BBOF1, ISG20, COCH, NAMPT, BID, PPP1R15A, AP3S1, IFI44L, TIGAR, PMEPA1, ENC1, CCK, CCND2, RPS27L,
RGS4, PLPPR1, NCF2, LAMP3, HSPA2, SLC7A7, PSEN1, NINJ1, BTG2, DUSP14, CENPU, RGS2, EVI2A, AAMDC, SNCA, VEGFA, CA12, FJX1, AHNAK2, POSTN, ARMCX2, GALC, HERC6, NMU, FOSL2,
EMX2, AKR1C2, H1-2, IRS1, ATOX1, DNAJB1, CORO1A, HMOX1, TNFRSF10B, GOLT1B, GALNT14, ZNF410, DKK1, KRT5, TNFSF9, MICB, BCL2A1, MZB1, MT1F, DEF8, SEC14L2, GCLM, SC5D, LYPD1, SERPINH1,
TNFRSF12A, MXRA5, NIBAN1, MICAL2, MLLT11, GPR137B, ATP6V0E1, TFRC, SYNGR2, MMP10, MLF1, NR3C1, PLOD2, PALLD, APOD, IFT20, VEGFC, MYO1C, KANK1, SQSTM1, FPR1, FCER1G, CHST7, CSGALNACT1
